Set: Auranofin_NCI-H23
Species: Homo sapiens
Database: Harmonizome dataset Tahoe Therapeutics Tahoe 100M Perturbation Atlas
Description: Auranofin perturbation in NCI-H23 cell line (Tahoe Therapeutics)
Set type: drug perturbation
Association: gene-drug perturbation associations by differential expression of gene following drug perturbation
Measurement: gene expression by RNA-seq

Increased expression (100):
TFPI2, AKAP12, TXNRD1, KPNA4, KTN1, ITGB1, STAT1, RTN4, SMURF2, HERC4, MARCHF4, NPM1, ELL2, ERRFI1, YBX3, OGA, TM4SF1, RPS12, NFAT5, NFE2L2, NIPBL, MYPN, EIF1, TMEM41B, CTTNBP2NL,
YBX1, MT2A, SLC4A7, MATR3, NAMPT, KLF7, VCL, RPL23, YES1, RRM2, RB1CC1, EIF2AK2, RUSC2, RPLP0, SLC2A3, KLF6, MYL12B, RPL12, RAB7A, KRT18, DDX5, OGT, ATP1B3, CRIM1, IMMT,
TAX1BP1, HSPD1, SRSF5, ADAM17, SERINC1, RPS29, ADAM9, B2M, RPS19, ZFC3H1, RPL37A, IPO7, EZR, RPS3, APLP2, ANXA5, XPO1, DSCAM, RPLP1, BZW1, EIF3A, PCBP2, DNAJA1, RHOA, PPME1,
HSP90AB1, RPL38, CNBP, RNF145, TJP1, RPS27, CAVIN1, GPX4, WDR26, HNRNPU, KDM3A, OSMR, CHD1, TOP2B, WRN, KIF5B, BMAL2, HSPA8, LIMA1, GADD45A, THOC1, SQSTM1, VMP1, RPL35, BIRC2

Decreased expression (100):
- RAD51B (RAD51 paralog B)
- ITPR2 (inositol 1,4,5-trisphosphate receptor type 2)
- HSP90B1 (heat shock protein 90 beta family member 1)
- HSPA5 (heat shock protein family A (Hsp70) member 5)
- MTHFD1L (methylenetetrahydrofolate dehydrogenase (NADP+ dependent) 1 like)
- TANC2 (tetratricopeptide repeat, ankyrin repeat and coiled-coil containing 2)
- PDE4D (phosphodiesterase 4D)
- EXOC4 (exocyst complex component 4)
- AFF3 (ALF transcription elongation factor 3)
- HMGA2 (high mobility group AT-hook 2)
- ZCCHC7 (zinc finger CCHC-type containing 7)
- CANX (calnexin)
- ATXN1 (ataxin 1)
- THSD4 (thrombospondin type 1 domain containing 4)
- ERO1A (endoplasmic reticulum oxidoreductase 1 alpha)
- IMMP2L (inner mitochondrial membrane peptidase subunit 2)
- ERC1 (ELKS/RAB6-interacting/CAST family member 1)
- SHANK2 (SH3 and multiple ankyrin repeat domains 2)
- RERE (arginine-glutamic acid dipeptide repeats)
- KCNMA1 (potassium calcium-activated channel subfamily M alpha 1)
- PTK2 (protein tyrosine kinase 2)
- PYGL (glycogen phosphorylase L)
- PHF21A (PHD finger protein 21A)
- RIMS2 (regulating synaptic membrane exocytosis 2)
- PATJ (PATJ crumbs cell polarity complex component)
- EGFR (epidermal growth factor receptor)
- DENND5B (DENN domain containing 5B)
- NF1 (neurofibromin 1)
- CUX1 (cut like homeobox 1)
- THADA (THADA armadillo repeat containing)
- ASAP1 (ArfGAP with SH3 domain, ankyrin repeat and PH domain 1)
- TBC1D5 (TBC1 domain family member 5)
- BABAM2 (BRISC and BRCA1 A complex member 2)
- CACNA2D1 (calcium voltage-gated channel auxiliary subunit alpha2delta 1)
- WDR70 (WD repeat domain 70)
- BPTF (bromodomain PHD finger transcription factor)
- AGAP1 (ArfGAP with GTPase domain, ankyrin repeat and PH domain 1)
- EGR1 (early growth response 1)
- NCOA7 (nuclear receptor coactivator 7)
- EML4 (EMAP like 4)
- ASH1L (ASH1 like histone lysine methyltransferase)
- SRBD1 (S1 RNA binding domain 1)
- PRH1 (proline rich protein HaeIII subfamily 1)
- EIF4G3 (eukaryotic translation initiation factor 4 gamma 3)
- WWOX (WW domain containing oxidoreductase)
- TNRC6B (trinucleotide repeat containing adaptor 6B)
- LGALS12 (galectin 12)
- MON2 (MON2 regulator of endosome-to-Golgi trafficking)
- RYR3 (ryanodine receptor 3)
- RABGAP1L (RAB GTPase activating protein 1 like)
- VPS13B (vacuolar protein sorting 13 homolog B)
- MAP4 (microtubule associated protein 4)
- ATRX (ATRX chromatin remodeler)
- AP3B1 (adaptor related protein complex 3 subunit beta 1)
- PITPNC1 (phosphatidylinositol transfer protein cytoplasmic 1)
- TAS2R14 (taste 2 receptor member 14)
- ZBTB20 (zinc finger and BTB domain containing 20)
- SBF2 (SET binding factor 2)
- BICD1 (BICD cargo adaptor 1)
- PDIA4 (protein disulfide isomerase family A member 4)
- WASF2 (WASP family member 2)
- PRKCE (protein kinase C epsilon)
- SENP6 (SUMO specific peptidase 6)
- PHLDB2 (pleckstrin homology like domain family B member 2)
- RBPJ (recombination signal binding protein for immunoglobulin kappa J region)
- ZRANB3 (zinc finger RANBP2-type containing 3)
- LRPPRC (leucine rich pentatricopeptide repeat containing)
- RSF1 (remodeling and spacing factor 1)
- DENND1A (DENN domain containing 1A)
- CBX5 (chromobox 5)
- SCD (stearoyl-CoA desaturase)
- BIRC6 (baculoviral IAP repeat containing 6)
- TPM3 (tropomyosin 3)
- ZMYM4 (zinc finger MYM-type containing 4)
- AEBP2 (AE binding protein 2)
- SND1 (staphylococcal nuclease and tudor domain containing 1)
- SSH2 (slingshot protein phosphatase 2)
- SYNE2 (spectrin repeat containing nuclear envelope protein 2)
- ETV6 (ETS variant transcription factor 6)
- LRBA (LPS responsive beige-like anchor protein)
- BCAS3 (BCAS3 microtubule associated cell migration factor)
- KDM4B (lysine demethylase 4B)
- CAMKMT (calmodulin-lysine N-methyltransferase)
- FNDC3B (fibronectin type III domain containing 3B)
- PHF20 (PHD finger protein 20)
- NSMCE2 (NSE2 SUMO ligase component of SMC5/6 complex)
- ZNF609 (zinc finger protein 609)
- DCUN1D4 (defective in cullin neddylation 1 domain containing 4)
- HDAC8 (histone deacetylase 8)
- PDE10A (phosphodiesterase 10A)
- KIRREL1 (kirre like nephrin family adhesion molecule 1)
- RHBDD1 (rhomboid domain containing 1)
- NHS (NHS actin remodeling regulator)
- R3HDM2 (R3H domain containing 2)
- DNAH14 (dynein axonemal heavy chain 14)
- ARB2A (ARB2 cotranscriptional regulator A)
- EPAS1 (endothelial PAS domain protein 1)
- NCOR1 (nuclear receptor corepressor 1)
- ENO1 (enolase 1)
- DOCK1 (dedicator of cytokinesis 1)
